CPC016 A375 6H-ag 592-10.0
Homo sapiens, Enrichr library LINCS L1000 Chem Pert

Set type: genes differentially expressed after treatment with a drug or compound
Resource: https://clue.io/

Up-regulated or higher (82):
- ACKR4 (atypical chemokine receptor 4)
- ACTG1 (actin gamma 1)
- ADA2 (adenosine deaminase 2)
- ADCY2 (adenylate cyclase 2)
- ADH5 (alcohol dehydrogenase 5 (class III), chi polypeptide)
- ALG8 (ALG8 alpha-1,3-glucosyltransferase)
- ANP32A (acidic nuclear phosphoprotein 32 family member A)
- AP2S1 (adaptor related protein complex 2 subunit sigma 1)
- APOO (apolipoprotein O)
- ARID5B (AT-rich interaction domain 5B)
- ARIH1 (ariadne RBR E3 ubiquitin protein ligase 1)
- ARL6IP4 (ARF like GTPase 6 interacting protein 4)
- ASRGL1 (asparaginase and isoaspartyl peptidase 1)
- ATP2A3 (ATPase sarcoplasmic/endoplasmic reticulum Ca2+ transporting 3)
- ATXN10 (ataxin 10)
- B9D2 (B9 domain containing 2)
- BAZ2A (bromodomain adjacent to zinc finger domain 2A)
- BIRC2 (baculoviral IAP repeat containing 2)
- C11orf71 (chromosome 11 open reading frame 71)
- C5 (complement C5)
- CA14 (carbonic anhydrase 14)
- CA4 (carbonic anhydrase 4)
- CAP2 (cyclase associated actin cytoskeleton regulatory protein 2)
- CBLL1 (Cbl proto-oncogene like 1)
- CCDC59 (coiled-coil domain containing 59)
- CCL25 (C-C motif chemokine ligand 25)
- CDHR1 (cadherin related family member 1)
- CDKN2D (cyclin dependent kinase inhibitor 2D)
- CENPQ (centromere protein Q)
- CEP72 (centrosomal protein 72)
- CERS4 (ceramide synthase 4)
- CLDN7 (claudin 7)
- COL8A2 (collagen type VIII alpha 2 chain)
- CSTF2T (cleavage stimulation factor subunit 2 tau variant)
- DCAF10 (DDB1 and CUL4 associated factor 10)
- DECR2 (2,4-dienoyl-CoA reductase 2)
- DICER1 (dicer 1, ribonuclease III)
- DTL (denticleless E3 ubiquitin protein ligase adapter)
- DYNC2LI1 (dynein cytoplasmic 2 light intermediate chain 1)
- EDA (ectodysplasin A)
- EIF1AX (eukaryotic translation initiation factor 1A X-linked)
- EZH2 (enhancer of zeste 2 polycomb repressive complex 2 subunit)
- FAM13B (family with sequence similarity 13 member B)
- FBXL12 (F-box and leucine rich repeat protein 12)
- FBXO9 (F-box protein 9)
- FERRY3 (FERRY endosomal RAB5 effector complex subunit 3)
- FOXRED2 (FAD dependent oxidoreductase domain containing 2)
- GRN (granulin precursor)
- GZMA (granzyme A)
- HACD3 (3-hydroxyacyl-CoA dehydratase 3)
- HDAC6 (histone deacetylase 6)
- HSD17B11 (hydroxysteroid 17-beta dehydrogenase 11)
- INF2 (inverted formin 2)
- ISYNA1 (inositol-3-phosphate synthase 1)
- JADE2 (jade family PHD finger 2)
- JUN (Jun proto-oncogene, AP-1 transcription factor subunit)
- KRT10 (keratin 10)
- LEPR (leptin receptor)
- MAIP1 (matrix AAA peptidase interacting protein 1)
- MNAT1 (MNAT1 component of CDK activating kinase)
- MTERF3 (mitochondrial transcription termination factor 3)
- NOSIP (nitric oxide synthase interacting protein)
- PHKB (phosphorylase kinase regulatory subunit beta)
- PRCP (prolylcarboxypeptidase)
- PTK2B (protein tyrosine kinase 2 beta)
- RAP1GAP (RAP1 GTPase activating protein)
- RBM15B (RNA binding motif protein 15B)
- SLC14A2 (solute carrier family 14 member 2)
- SMC1A (structural maintenance of chromosomes 1A)
- SMNDC1 (survival motor neuron domain containing 1)
- SNCA (synuclein alpha)
- SPEN (spen family transcriptional repressor)
- STXBP2 (syntaxin binding protein 2)
- SYK (spleen associated tyrosine kinase)
- SYNGR3 (synaptogyrin 3)
- TAF4 (TATA-box binding protein associated factor 4)
- TCERG1 (transcription elongation regulator 1)
- TRPM3 (transient receptor potential cation channel subfamily M member 3)
- UBE2C (ubiquitin conjugating enzyme E2 C)
- UBQLN2 (ubiquilin 2)
- UTP14A (UTP14A small subunit processome component)
- ZNF821 (zinc finger protein 821)

Down-regulated or lower (37):
- GPRASP3 (G protein-coupled receptor associated sorting protein family member 3)
- DNAJC1 (DnaJ heat shock protein family (Hsp40) member C1)
- BHLHE40 (basic helix-loop-helix family member e40)
- SPR (sepiapterin reductase)
- HOXB8 (homeobox B8)
- ALDOA (aldolase, fructose-bisphosphate A)
- DSN1 (DSN1 component of MIS12 kinetochore complex)
- ARHGAP22 (Rho GTPase activating protein 22)
- MYO10 (myosin X)
- NRSN2 (neurensin 2)
- HUS1 (HUS1 checkpoint clamp component)
- EDNRB (endothelin receptor type B)
- CALR (calreticulin)
- CLEC1B (C-type lectin domain family 1 member B)
- ADCK2 (aarF domain containing kinase 2)
- CADM4 (cell adhesion molecule 4)
- CEP135 (centrosomal protein 135)
- CD86 (CD86 molecule)
- ALOX5AP (arachidonate 5-lipoxygenase activating protein)
- OXCT1 (3-oxoacid CoA-transferase 1)
- MPP3 (MAGUK p55 scaffold protein 3)
- GINS2 (GINS complex subunit 2)
- ANAPC5 (anaphase promoting complex subunit 5)
- ITCH (itchy E3 ubiquitin protein ligase)
- EGFR (epidermal growth factor receptor)
- CCND3 (cyclin D3)
- CDKN1C (cyclin dependent kinase inhibitor 1C)
- OGFOD3 (2-oxoglutarate and iron dependent oxygenase domain containing 3)
- CLEC2B (C-type lectin domain family 2 member B)
- CAMLG (calcium modulating ligand)
- CASP3 (caspase 3)
- EID1 (EP300 interacting inhibitor of differentiation 1)
- HROB (homologous recombination factor with OB-fold)
- DKC1 (dyskerin pseudouridine synthase 1)
- CRYBB1 (crystallin beta B1)
- LSR (lipolysis stimulated lipoprotein receptor)
- ALDH9A1 (aldehyde dehydrogenase 9 family member A1)
